Organism: Homo sapiens
Source: Harmonizome dataset Tahoe Therapeutics Tahoe 100M Perturbation Atlas
Set type: drug perturbation
Association: gene-drug perturbation associations by differential expression of gene following drug perturbation
Measurement: gene expression by RNA-seq

Increased expression (100):
- IGF2 (insulin like growth factor 2)
- DSCAM (DS cell adhesion molecule)
- LSAMP (limbic system associated membrane protein)
- FMN1 (formin 1)
- COL3A1 (collagen type III alpha 1 chain)
- SOS1 (SOS Ras/Rac guanine nucleotide exchange factor 1)
- LPIN1 (lipin 1)
- SYT1 (synaptotagmin 1)
- SPTBN1 (spectrin beta, non-erythrocytic 1)
- EXT1 (exostosin glycosyltransferase 1)
- AKAP12 (A-kinase anchoring protein 12)
- PLAT (plasminogen activator, tissue type)
- EEF2 (eukaryotic translation elongation factor 2)
- EEF1A1 (eukaryotic translation elongation factor 1 alpha 1)
- SLC6A6 (solute carrier family 6 member 6)
- AHNAK (AHNAK nucleoprotein)
- DST (dystonin)
- MYCN (MYCN proto-oncogene, bHLH transcription factor)
- LGR5 (leucine rich repeat containing G protein-coupled receptor 5)
- NAMPT (nicotinamide phosphoribosyltransferase)
- ANTXR1 (ANTXR cell adhesion molecule 1)
- COL1A1 (collagen type I alpha 1 chain)
- ZBTB20 (zinc finger and BTB domain containing 20)
- HSPA8 (heat shock protein family A (Hsp70) member 8)
- TPST1 (tyrosylprotein sulfotransferase 1)
- TRIO (trio Rho guanine nucleotide exchange factor)
- ZFAND3 (zinc finger AN1-type containing 3)
- LMNA (lamin A/C)
- IGF1R (insulin like growth factor 1 receptor)
- HELZ (helicase with zinc finger)
- FNBP1 (formin binding protein 1)
- ACTG1 (actin gamma 1)
- PLEKHA5 (pleckstrin homology domain containing A5)
- MAP1B (microtubule associated protein 1B)
- TCF7L2 (transcription factor 7 like 2)
- SCN9A (sodium voltage-gated channel alpha subunit 9)
- SPAG9 (sperm associated antigen 9)
- FRMD4A (FERM domain containing 4A)
- ARHGEF12 (Rho guanine nucleotide exchange factor 12)
- AHR (aryl hydrocarbon receptor)
- LIMCH1 (LIM and calponin homology domains 1)
- OGA (O-GlcNAcase)
- LINGO2 (leucine rich repeat and Ig domain containing 2)
- CALU (calumenin)
- NALF1 (NALCN channel auxiliary factor 1)
- VEGFA (vascular endothelial growth factor A)
- HIF1A (hypoxia inducible factor 1 subunit alpha)
- COL4A5 (collagen type IV alpha 5 chain)
- SEPTIN9 (septin 9)
- ZNF292 (zinc finger protein 292)
- CADM2 (cell adhesion molecule 2)
- GULP1 (GULP PTB domain containing engulfment adaptor 1)
- ZCCHC7 (zinc finger CCHC-type containing 7)
- YEATS2 (YEATS domain containing 2)
- STAT3 (signal transducer and activator of transcription 3)
- PCNX1 (pecanex 1)
- CASC3 (CASC3 exon junction complex subunit)
- EIF4A2 (eukaryotic translation initiation factor 4A2)
- ENO1 (enolase 1)
- ZMIZ1 (zinc finger MIZ-type containing 1)
- SMAD3 (SMAD family member 3)
- PPP6R3 (protein phosphatase 6 regulatory subunit 3)
- FXR1 (FMR1 autosomal homolog 1)
- SRRM2 (serine/arginine repetitive matrix 2)
- PDE3A (phosphodiesterase 3A)
- HSP90B1 (heat shock protein 90 beta family member 1)
- HIVEP2 (HIVEP zinc finger 2)
- BIRC6 (baculoviral IAP repeat containing 6)
- CARD16 (caspase recruitment domain family member 16)
- AKT3 (AKT serine/threonine kinase 3)
- AMOTL1 (angiomotin like 1)
- MBD5 (methyl-CpG binding domain protein 5)
- MYH9 (myosin heavy chain 9)
- TNKS (tankyrase)
- AOPEP (aminopeptidase O (putative))
- PRKAR1A (protein kinase cAMP-dependent type I regulatory subunit alpha)
- DHX9 (DExH-box helicase 9)
- RABGAP1L (RAB GTPase activating protein 1 like)
- PABPC1 (poly(A) binding protein cytoplasmic 1)
- CD55 (CD55 molecule (Cromer blood group))
- KIRREL1 (kirre like nephrin family adhesion molecule 1)
- NFE2L1 (NFE2 like bZIP transcription factor 1)
- STC1 (stanniocalcin 1)
- GPC5 (glypican 5)
- XPO1 (exportin 1)
- SSBP2 (single stranded DNA binding protein 2)
- TMTC2 (transmembrane O-mannosyltransferase targeting cadherins 2)
- SIK3 (SIK family kinase 3)
- APP (amyloid beta precursor protein)
- FAM13A (family with sequence similarity 13 member A)
- RNF213 (ring finger protein 213)
- EIF1 (eukaryotic translation initiation factor 1)
- UHMK1 (U2AF homology motif kinase 1)
- SMG7 (SMG7 nonsense mediated mRNA decay factor)
- GOLGA4 (golgin A4)
- MAML2 (mastermind like transcriptional coactivator 2)
- NUFIP2 (nuclear FMR1 interacting protein 2)
- TLE4 (TLE family member 4, transcriptional corepressor)
- KIF5B (kinesin family member 5B)
- CDH10 (cadherin 10)

Decreased expression (100):
- DDX1 (DEAD-box helicase 1)
- VIM (vimentin)
- RPS6 (ribosomal protein S6)
- GAPDH (glyceraldehyde-3-phosphate dehydrogenase)
- TMSB10 (thymosin beta 10)
- HILPDA (hypoxia inducible lipid droplet associated)
- ASPH (aspartate beta-hydroxylase)
- HSP90AA1 (heat shock protein 90 alpha family class A member 1)
- RPL23 (ribosomal protein L23)
- RPLP1 (ribosomal protein lateral stalk subunit P1)
- TOMM20 (translocase of outer mitochondrial membrane 20)
- SCG2 (secretogranin II)
- PTPRD (protein tyrosine phosphatase receptor type D)
- VDAC1 (voltage dependent anion channel 1)
- RPL31 (ribosomal protein L31)
- RPS24 (ribosomal protein S24)
- FTL (ferritin light chain)
- GNAS (GNAS complex locus)
- SCD (stearoyl-CoA desaturase)
- PCBP2 (poly(rC) binding protein 2)
- EIF2AK2 (eukaryotic translation initiation factor 2 alpha kinase 2)
- DSTN (destrin, actin depolymerizing factor)
- RPS19 (ribosomal protein S19)
- NDRG1 (N-myc downstream regulated 1)
- ITGAV (integrin subunit alpha V)
- JMJD1C (jumonji domain containing 1C)
- KTN1 (kinectin 1)
- RPL32 (ribosomal protein L32)
- RPS16 (ribosomal protein S16)
- BICD1 (BICD cargo adaptor 1)
- DACH2 (dachshund family transcription factor 2)
- RPL34 (ribosomal protein L34)
- RBM39 (RNA binding motif protein 39)
- RPS14 (ribosomal protein S14)
- CTDSPL2 (CTD small phosphatase like 2)
- DCAF7 (DDB1 and CUL4 associated factor 7)
- DPH6 (diphthamine biosynthesis 6)
- GATAD2B (GATA zinc finger domain containing 2B)
- RPS17 (ribosomal protein S17)
- RBM25 (RNA binding motif protein 25)
- BNIP3L (BCL2 interacting protein 3 like)
- RRBP1 (ribosome binding protein 1)
- FHIT (fragile histidine triad diadenosine triphosphatase)
- IFI16 (interferon gamma inducible protein 16)
- RPS23 (ribosomal protein S23)
- RAB7A (RAB7A, member RAS oncogene family)
- CCT4 (chaperonin containing TCP1 subunit 4)
- PFN1 (profilin 1)
- RBM26 (RNA binding motif protein 26)
- RPL35A (ribosomal protein L35a)
- LOC102724023 (glutamine amidotransferase class 1 domain containing 3B)
- RPL12 (ribosomal protein L12)
- SLC38A2 (solute carrier family 38 member 2)
- POTEF (POTE ankyrin domain family member F)
- KHDRBS1 (KH RNA binding domain containing, signal transduction associated 1)
- SERF2 (small EDRK-rich factor 2)
- THOC1 (THO complex subunit 1)
- EGR1 (early growth response 1)
- ARPP19 (cAMP regulated phosphoprotein 19)
- PDE8A (phosphodiesterase 8A)
- UBR5 (ubiquitin protein ligase E3 component n-recognin 5)
- ASAP1 (ArfGAP with SH3 domain, ankyrin repeat and PH domain 1)
- PNPT1 (polyribonucleotide nucleotidyltransferase 1)
- RPL35 (ribosomal protein L35)
- UBE2E2 (ubiquitin conjugating enzyme E2 E2)
- NEBL (nebulette)
- ZFP36L1 (ZFP36 like 1 zinc finger CCCH-type)
- TENM3 (teneurin transmembrane protein 3)
- SOX9 (SRY-box transcription factor 9)
- RGS2 (regulator of G protein signaling 2)
- RIC1 (RIC1 partner of RAB6A GEF complex)
- KAT6B (lysine acetyltransferase 6B)
- CCND1 (cyclin D1)
- RGS4 (regulator of G protein signaling 4)
- TPM4 (tropomyosin 4)
- RAB5A (RAB5A, member RAS oncogene family)
- CYFIP1 (cytoplasmic FMR1 interacting protein 1)
- WSB1 (WD repeat and SOCS box containing 1)
- ZNF609 (zinc finger protein 609)
- RBPJ (recombination signal binding protein for immunoglobulin kappa J region)
- BCAT1 (branched chain amino acid transaminase 1)
- YWHAZ (tyrosine 3-monooxygenase/tryptophan 5-monooxygenase activation protein zeta)
- SOX4 (SRY-box transcription factor 4)
- HSP90AB1 (heat shock protein 90 alpha family class B member 1)
- IFIT3 (interferon induced protein with tetratricopeptide repeats 3)
- FRMD5 (FERM domain containing 5)
- FBL (fibrillarin rRNA 2'-O-methyltransferase)
- PPM1D (protein phosphatase, Mg2+/Mn2+ dependent 1D)
- POLR2A (RNA polymerase II subunit A)
- HNRNPC (heterogeneous nuclear ribonucleoprotein C)
- MX1 (MX dynamin like GTPase 1)
- CCT6A (chaperonin containing TCP1 subunit 6A)
- CPSF2 (cleavage and polyadenylation specific factor 2)
- TAF15 (TATA-box binding protein associated factor 15)
- CRH (corticotropin releasing hormone)
- SNX14 (sorting nexin 14)
- ABCE1 (ATP binding cassette subfamily E member 1)
- HMGA1 (high mobility group AT-hook 1)
- GSPT1 (G1 to S phase transition 1)
- CDH13 (cadherin 13)

Gene set: Benztropine (mesylate)_CHP-212
Benztropine (mesylate) perturbation in CHP-212 cell line (Tahoe Therapeutics)
